Organism: Homo sapiens
Source: Harmonizome dataset Carcinogenome Chemical Perturbation Carcinogenicity Signatures
Set type: small molecule perturbation
Association: gene-small molecule perturbation associations by differential expression of gene following small molecule perturbation
Measurement: gene expression by L1000 assay

Increased expression (25):
STIMATE, LYN, RPL39L, PPP2R5E, ABCC5, WFS1, TBX2, CCNF, CXCR4, KCTD5, TNFAIP8L2-SCNM1, DNAAF2, SGPP1, UFC1, HTD2, TP53RK, WDR77, USP13, FTSJ3, ADIPOR1, MSRA, TGFBR1, SASH1, GDE1, COX6C

Decreased expression (48):
CDKN1B, PCNA, SLC25A46, PCCB, PARP2, THAP11, G3BP1, DNAJA3, DCK, PANK2, SNRPB2, CDS2, METTL17, CRNKL1, GOLGA3, ZC3H4, BCL10, IDH3B, CORO1A, MAP4K1, CD247, DDRGK1, MKKS, CYTL1, TNKS2,
FN1, LSM14B, SNX5, ADIPOQ, RALGDS, TAFAZZIN, ITGAM, SUN2, GLTP, GPD1, ATRN, TULP4, TNFRSF25, ITGB1BP1, PEX26, ACIN1, SLC5A6, NXT1, CAPZA1, MSL2, BBS1, FSTL3, LEP

Gene set: CRCGN015_MCF10A.WT.HP_24H:I06
monoethylhexylphthalate 11.22 um perturbation at 24 h in MCF10A.WT.HP (Carcinogenome)
